Setd2 Deficiency mouse GSE10113 sample 549
Mus musculus, Enrichr library Gene Perturbations from GEO

Study: GSE10113
Set type: genes differentially expressed after knockdown, knockout, mutation or overexpression of the named gene
Resource: http://www.ncbi.nlm.nih.gov/geo/

Up-regulated or higher (306):
1110018F16Rik, 1700067K01Rik, 1700086P04Rik, 2010204K13Rik, 2210409E12Rik, 2610034E01Rik, 2900052L18Rik, 3110040M04Rik, 3110045C21Rik, 3110053B16Rik, 4732423E21Rik, 5730437C12Rik, 5830443J22Rik, 5930427L02Rik, 9130004J05Rik, 9130009I01Rik, 9530057J20Rik, 9530086O07Rik, 9630050E16Rik, A4galt, A730062M13Rik, AA409587, Aard, Adm, Afm,
AI414108, Aldh5a1, Amotl2, Ankrd1, Aox4, Atf3, Atl1, Atosa, Atp6v0e2, AU018740, AU022751, AU023617, AU042950, AU044157, B130021B11Rik, B130040O20Rik, B430316J06Rik, B4galt4, B930025B16Rik, Bach2, Bcor, Blvrb, Brwd3, Btg2, C130057M05Rik,
C130068B02Rik, C130075A20Rik, C130079B09Rik, C430003N24Rik, C80258, Ca2, Calml4, Capsl, Cbr3, Ccdc122, Ccdc25, Ccn1, Ccn2, Ccnb1ip1, Ccng1, Cd109, Cd68, Cdc25b, Cdh2, Cdkn1a, Cdkn1c, Cfap20dc, Cfap299, Cfap300, Cfap69,
Chst9, Cited2, Cldn1, Clrn3, Cmpk2, Col2a1, Cpeb1, Cpn2, Crim1, Csrp1, Ctla2a, Ctla2b, Ctse, Cyp2r1, Cyp4b1, Cyp51, D230044B12Rik, D3Ertd258e, D5Ertd255e, Dcaf12l1, Ddx3y, Ddx4, Dgkk, Dhx16, Dio3os,
Dkc1, Dkk3, Dleu7, Dmxl2, Dnaja4, Dnajb14, Dpysl3, Dusp6, Dusp9, E2f6, Ecm1, Eda2r, Ednrb, Egr1, Elfn1, Elovl2, Eno4, F13a1, Fabp1, Fam174b, Fbln1, Fcer1g, Ffar4, Fhit, Fhod3,
Filip1l, Foxa1, Fscn1, Galnt12, Gask1b, Gc, Gca, Gdpd3, Gkn2, Gm11944, Gm13238, Gm266, Gm2897, Grb10, Grip1, Gsta1, Gsta2, Gsta3, Gsta4, Guca2a, Gys2, H2-Q10, H2-Q7, H2ac19, H6pd,
Hemk1, Hivep1, Hivep2, Hmgcs1, Hoxa9, Hoxd8, Hpx, Hyi, Idi1, Ifit1bl1, Igfbp1, Inha, Ins2, Insig1, Iyd, Jazf1, Jun, Kcne3, Kctd12, Klf4, Klhl8, Kng1, Krt19, Krt20, Krt7,
Lama1, Ldhb, Lect2, LHFP, Lipa, LOC100505027, LOC552902, Lonrf3, Lox, Lpin1, Map3k5, Micall1, Mlf1, Mocos, Pfn2, Ms4a10, Mt1, Mtarc1, Myl9, Nckap1l, Nefh, Nefl, Nid2, Nipal2, Nkain4,
Npnt, Nr3c1, Nrn1, Ociad2, Opn3, Pard3b, Parp12, Pcsk9, Pdgfrl, Pdlim4, Perp, Phlda3, Pkhd1, Pmaip1, Pnldc1, Ppnr, Ppp1r17, Prkg2, Procr, Prom1, Prrg3, Prss12, Cap1, Ptgs2, Rab25,
Rab6b, Raet1a, Rbm45, Rbm46, Rbp1, Rcan2, Rhob, Rnf125, Rnf157, Rnf217, Robo4, Rpl39l, Rps4l, Sbspon, Scube2, Septin5, Serpina1a, Serpina1c, Serpinb6b, Serpine2, Aig1, Sgk2, Slc10a4-ps, Slc12a2, Slc16a12,
Slc16a7, Slc19a2, Slc22a3, Slc27a2, Slc30a2, Slc38a1, Slc6a13, Slc6a15, Slc6a20b, Slc7a3, Smpx, Snap91, Sod3, Sox17, Spock1, Sptan1, Sqle, Srxn1, Stau2, Stk31, Supt3, Supt4b, Susd2, Susd4, Synm,
Tagln, Tbx4, Me1, Tchh, Tdrkh, Tent5a, Tff3, Tfpi2, Tgfbi, Tinagl1, Tlcd4, Tmem170b, Tmem86a, Tnnc1, Tpbg, Trim44, Trim47, Trpa1, Trpc1, Ttc39a, Tusc1, Ugt3a2, Upk3a, Ush1c, Wnk3,
Zar1, Zfp268, Zfp600, Zfp979, Zglp1, Zmat3

Down-regulated or lower (293):
1600012H06Rik, 2010315B03Rik, 2310034O05Rik, 2510017J16Rik, 2610318N02Rik, 2810002D19Rik, 2810047C21Rik1, 9630017O17, A130040M12Rik, A430005L14Rik, Aass, Abcb1a, Abcg5, Abhd8, Actc1, Actg2, Adat2, Adcy7, Adh1, AI413582, Aif1l, Akap19, Ang, Angptl3, Angptl6,
Aoc1, Aph1b, Aph1c, Apobec2, Apoc1, Aqp1, Arhgap45, Asb4, Aste1, Atp2c2, AU015836, AW209491, B130055M24Rik, B3gnt3, B3gnt9, BC021785, BC028528, BC048546, Bst1, C3, Cavin2, Cd99, Cda, Cdh11, Ceacam1,
Cela1, Cenpk, Cep104, Ces2b, Ces2c, Ckb, Clca1, Clcn4, Clip3, Cltrn, Cmtm8, Col11a1, Col13a1, Col14a1, Col3a1, Col6a1, Col9a1, Colec10, Cox7a1, Cptp, Csf2rb2, Csrp3, Cthrc1, Cutal, Cyct,
Cyp4f16, Cyp4f39, D9Ertd292e, Ddah2, Dkk2, Dmkn, Dmrta2, Dnah7b, Dnase1l1, Dnph1, Dpp7, Dynlt2a3, Eef2kmt, Ell3, Emilin1, Emp3, Epop, Eps8l3, Espn, Fam234a, Fastk, Fbln7, Fcgr3, Fgfbp1, Fkbp6,
Flacc1, Foxred2, Fst, Gatm, Gdnf, Gdpgp1, Gja4, Gjb3, Gjb5, Gli1, Gm14226, Gm3912, Gm4988, Gp1ba, Gpr137b, Gpr50, Gtf2h3, Gtsf1l, Gusb, Gzmc, Gzmd, Gzme, Gzmg, H4c1, H60a,
Hbb-b1, Hesx1, Hgh1, Hhip, Hmox1, Hspb6, Ifitm3, Igkv6-23, Iqcg, Irag2, Irf6, Islr, Itgb3, Kcnn4, Kdelr3, Krt73, Lgals3, Lhx1, Limd1, LOC102633824, Lrrc19, Ly6a, Magee1, Marveld2, Mast3,
Mcoln3, Meltf, Misp, Mogs, Mpzl2, Ms4a4d, Mt4, Mxra8, Mydgf, Myl7, Mzt2, Naalad2, Naaladl1, Naip2, Nat8, Neat1, Nme6, Noxred1, Olr1, Orai3, Ovol1, Pagr1a, Paox, Patl2, Pbld1,
Pcdh17, Pcp4, Pdcd2, Pdx1, Pex10, Pf4, Pigg, Pklr, Plac8, Plcd1, Plcxd2, Plek, Plet1os, Pllp, Plscr2, Pnma5, Ppwd1, Prap1, Prl2c3, Proz, Prtn3, Psmc3ip, Ptgr3, Ptprr, Rab27b,
Rangrf, Rasal1, Rgs18, Rgs2, Rhox4e, Rhox9, Rnf17, Rnf225, Rpp25, S100a8, Sack1h, Sapcd2, Serpina3m, Serpinb9g, Setd2, Sh3tc2, Sigmar1, Slc14a1, Slc16a3, Slc26a11, Slc35d3, Slc38a6, Slc6a19, Slc7a7, Slc9b1,
Slfnlnc, Slit2, Smim48, Smpdl3b, Sprr2f, Stap2, Star, Stmn2, Stra6l, Tcfl5, Tcim, Tfap2c, Tfr2, Tigar, Timp1, Tjp3, Tle6, Tm4sf5, Tmed6, Tmem126a, Tmem184a, Tmem205, Tmem252, Tmem54, Tmsb15a,
Tnk1, Tnnt2, Tpp1, Trim15, Tuba4a, Tubb1, Txndc17, Tyrobp, Uap1l1, Ugt1a10, Unc5cl, Upk1b, Urah, Vash2, Vegfb, Vegfc, Vma12, Vps52, Xlr3b, Xlr4b, Xlr4c, Ydjc, Zfp119b, Zfp180, Zfp26,
Pex1, Zfp382, Zfp418, Zfp473, Zfp579, Zfp647, Zfp672, Zfp760, Zfp781b, Zfp873, Zfp932, Zfp938, Zfp94, Zfp946, Zfp954, Zik1, Zscan10, Zscan18
